Set: Human liposarcoma 45 years vs 75 years GSE17118 aging:361
Species: Homo sapiens
Database: Enrichr library Aging Perturbations from GEO
Study: GSE17118
Set type: genes differentially expressed between older and younger samples
Resource: http://www.ncbi.nlm.nih.gov/geo/

Up-regulated or higher (220):
ADGRD1, LOC145837, TRIM63, C17orf78, PHF21B, OSR2, LMO3, PTX3, MYOC, PCP4, WIF1, LINC00968, MAGEA1, MYF5, MSTN, FAM9C, TMCC2, WNT2, MYH11, CAMP, C17orf58, ALPK2, PITX3, CYP2E1, NTN4,
TAS2R13, KLHL13, HEY2, TEX19, LOC100506700, CCN6, NRAV, HTR2B, KCNB2, UBD, VIPR1, SOWAHA, PLPPR5, GALNTL5, DSCR8, JAKMIP3, CACNA1B, H1-9P, BMP8B, HTRA3, ABAT, KRT34, ASTN1, POMK, DKK1,
EPHA7, CHRDL2, RGPD1, SPINK13, CBLN1, MAGEA11, TDRD12, AR, LOC650226, IGFN1, SERTM1, SAG, ADAMDEC1, HOXD10, SCG2, CYP4B1, ITGB6, BMP15, ADAMTS5, TMEFF2, LINC00466, FILIP1, CROCCP3, FABP3, NPPB,
OSER1-DT, SPRR3, FSTL3, LYVE1, ABCA9, RBM46, VEGFD, APCS, ANGPTL7, FST, KCNA4, GNG13, REG1B, CCDC38, MRTFB, WSCD2, PAGE4, WDR31, LINC02249, AIF1L, CCL13, FGF13, CHRNA1, WIPF3, CNGA3,
PRL, CHST2, SYNPO2, RYR3, LOC101929550, PRB2, DLGAP1, TRIML2, LOC100128175, DES, CNTNAP4, UTY, HSPB3, PTGFR, FAM120A2P, TGFBR3, CRACR2A, HOXD11, RPS4Y2, CASR, REG1A, NIM1K, ADAMTS7, PGM5-AS1, FMO3,
WDR48, FOXG1, NEURL1, ZP1, DNAI2, AMH, LINC01341, LINC00658, LMO7DN, TCAM1P, VGLL3, DUOX2, TCF21, LOC101928731, ACE2, IL20RB, TMEM171, PNMA5, TRH, PAX3, ERV9-1, RNF183, PRB1, ST18, PGA3,
COCH, TSPY3, STMN2, LEFTY2, LY6G5C, PURPL, AP3B2, CHRM3, DACT2, HHATL, LDB1, AIM2, RBFOX1, CPB1, ITGA8, XAGE2, TTTY3, CBLN2, MEIOB, PDILT, ALX1, ASB5, ZIC3, PTCHD1, SRD5A2,
MORN5, PLA2G2A, AMZ2P1, CALB1, PTPRR, LOC100131289, ADAMTS19, ZC3H7B, GUCY1B2, CDHR3, SGCA, ANKFN1, IL17B, RPRM, RIPPLY2, PLP1, PRUNE2, LGI4, TDRD10, HAND2, FRMD7, MAPK11, RBM24, CFAP74, STXBP5L,
ANO3, KCNJ16, PENK, LOC100286906, CEP104, GLIS1, LOC284412, IL33R, TCERG1L, HGF, AICDA, DAPL1, ESR1, CCL26, FAM225B, CHRM2, KLHL41, REEP1, ALKAL2, ASB2

Down-regulated or lower (380):
SNTG2, ADIPOQ, WDR33, LCMT1-AS2, ATP1A2, ADIRF, CKMT1A, PLA2G7, EHF, KCND2, KIF25, CRISPLD2, CES1, TM4SF19, SOX1, GRIA3, CASKIN2, LRP1B, BMP3, SLC10A1, KCNK3, CHMP7, ADD2, PXDNL, MAGEA9,
MOGAT1, MATK, CA4, FAM27E2, CYP4F8, RUNDC1, MAP6D1, RNF150, ATP6V0D2, KLHDC8A, WNT2B, PEG3-AS1, EMX2, ZIC2, NPM2, KANK4, RET, LBX1, GRAMD1C, GPAM, RDH5, DNASE2B, TNMD, HSD3B1, ADAMTS18,
GLI1, LBX1-AS1, INHBC, BHMT2, FAM216B, TFAP2B, OR52K3P, RAP1GAP, C6, GCNT3, MMP9, FAM193B, CTAG2, GPD1, G0S2, LINC01120, MXD1, ANGPT1, C7, CD3E, LOC100506253, ENTREP1, HID1, LGALS12, PCDH8,
SAA2, HMGA2, PRXL2A, MRAP, TOLLIP, NNAT, NELL1, HOXC12, KCNIP2, SLC6A10P, KLHL23, HSPB7, DGAT2, SLC22A11, LINGO2, SERPINE2, XRRA1, DDX56, AQP7, NXF5, PRRX1, LOC101927181, TONSL, SAMD12, TREM2,
RSPH14, LOC389332, PDIA2, PDE8B, GLYCAM1, ATG9B, LOC100506557, AFF2, RPS4Y1, ABCC11, SHISA7, DEFB103B, DLK1, MTARC1, PLXNA4, ATXN3L, TEX12, FBP1, RIMS3, DCSTAMP, LRRC14, CCL7, SAA1, CHIT1, ZIC5,
TTC23L, SESTD1, CGB1, FDCSP, ABRA, KCNG4, SLC45A4, GPT2, PEG10, TMPRSS3, GRIK2, CD300LG, TMEM238L, PRKAR2B, TF, GRIA2, KLB, CCDC3, PLIN5, MS4A6E, XAGE-4, SLC51B, MARCO, TXLNGY, MAGEB1,
MEP1A, GPIHBP1, LOC541473, HCAR1, AQP9, ANKHD1, ZNF284, PFKFB1, KCNJ3, CARTPT, MYORG, TMEM132C, SULT1C2, SLITRK6, ITGAX, POTED, TBC1D31, LOC401052, SPOCD1, SPATA9, SLC17A8, PKD1L2, SLC14A1, CRYBG1, PIK3R5,
PPP1R1A, MMP7, LEMD1, FAM167A-AS1, CLDN10, TAS2R43, LEP, NPHS2, TRIM26, LINC00626, CACNA1I, GAP43, MEGF11, MYCNOS, KIFC2, PLEKHM3, SH2D5, PCSK2, PPP1R1B, CIMAP2, PCP4L1, DCLRE1B, FOXR1, PELP1, FAM95B1,
USP30, IL31RA, PNPLA2, SPX, DEUP1, KCNIP1, TYRP1, PI3, EGFEM1P, HOXC-AS3, HPN, AQP7P1, LEPR, CSRNP3, NKAPL, EBF3, TIMP4, CALB2, TRARG1, SILC1, SMOC1, CIDECP1, POTEE, SPMAP2, FRMD8P1,
PFKFB3, C16orf89, FAM169BP, ADAM6, ACACB, CIDEA, LPL, OPRK1, RNASE2CP, TTYH1, DUSP13B, CDH19, ADAM21, PLIN1, CYP11A1, MME, PCOLCE2, CIDEC, SPMIP9, SYCE1, FMO2, FYB2, MLIP, RANBP3L, LIPE,
RBM22, SEMA3G, SLC2A4, CFAP61, BOK, TRIM21, ZG16, DCAF4L2, TBX5-AS1, TMEM196, SGK2, MYH1, LOC400756, PLIN4, ERVH-3, PLCB2, CTNNA3, CTAG1A, ACTRT2, COL6A5, EIF1AY, TANGO2, POTEG, SLCO1C1, PPARG,
ADHFE1, SLC27A2, SOX1-OT, ABCC6, ANHX, ITIH5, ATP23, LHX2, TIAM1, LDHD, PCK1, ITGA7, CCDC158, RBP4, SCOC-AS1, NDP, LOC286272, PLCE1-AS2, GPAT3, TFF2, AFF3, OR4C46, BTNL9, ERICH3, LOC101927948,
SCGN, SGCG, RGMB-AS1, EFL1, PPM1F, MDM2, THRSP, MYH15, RGS11, THSD7A, GREM2, HSD11B2, AOC3, DPT, UTS2, DUSP7, CD36, GPX2, CFD, FAR2P1, DMD, HEPACAM, MLXIPL, PLN, LOC390705,
PRAME, SLC7A10, SLC26A7, LPIN3, HPGD, ASPG, MAL2, KRT40, CPM, CASQ2, IGDCC4, ZNF552, CAMKV, SLC27A6, NXF2, FMR1NB, CAV3, CD52, NUMBL, FABP4, MTMR6, ACSM5, FAM95A, ARHGAP1, MGC39584,
EIF4E3, POTEM, LGI1, SHANK2, ANGPTL8, TREML2, TARBP1, MMP12, LOC102724631, EPB42, NOS1, LOC100130700, IL10, SLC25A18, DDO, ACSM2A, ADD1, FAM27E3, ACSM2B, ARK2N, SERPINA4, ACP5, OLFM4, GOLGA8F, HOTAIR,
BTC, SLC6A2, ZCCHC13, CXCL9, UCP1
